# troglitazone-431

Organism: Homo sapiens
Source: Harmonizome dataset CMAP Signatures of Differentially Expressed Genes for Small Molecules
Set type: small molecule perturbation
Association: gene-small molecule associations by differential expression of gene following small molecule perturbation
Measurement: gene expression by microarray

Increased expression (99):
- RNF141 (ring finger protein 141)
- IRAK4 (interleukin 1 receptor associated kinase 4)
- CITED2 (Cbp/p300 interacting transactivator with ED-rich tail 2)
- RAD54L (RAD54 like)
- CALB2 (calbindin 2)
- DAXX (death domain associated protein)
- DGKD (diacylglycerol kinase delta)
- LRP6 (LDL receptor related protein 6)
- ADISSP (adipose secreted signaling protein)
- ADM2 (adrenomedullin 2)
- HTR4 (5-hydroxytryptamine receptor 4)
- ITGB5 (integrin subunit beta 5)
- PPARD (peroxisome proliferator activated receptor delta)
- GABRB2 (gamma-aminobutyric acid type A receptor subunit beta2)
- STXBP5L (syntaxin binding protein 5L)
- OAS1 (2'-5'-oligoadenylate synthetase 1)
- ARAP1 (ArfGAP with RhoGAP domain, ankyrin repeat and PH domain 1)
- AMBRA1 (autophagy and beclin 1 regulator 1)
- DUS2 (dihydrouridine synthase 2)
- SIPA1L1 (signal induced proliferation associated 1 like 1)
- POP1 (POP1 ribonuclease P/MRP subunit)
- KLHL25 (kelch like family member 25)
- ANKRD27 (ankyrin repeat domain 27)
- OSGIN1 (oxidative stress induced growth inhibitor 1)
- PLIN2 (perilipin 2)
- CNNM4 (cyclin and CBS domain divalent metal cation transport mediator 4)
- UBR5 (ubiquitin protein ligase E3 component n-recognin 5)
- CRMP1 (collapsin response mediator protein 1)
- PTGER2 (prostaglandin E receptor 2)
- NAA80 (N-alpha-acetyltransferase 80, NatH catalytic subunit)
- GIMAP5 (GTPase, IMAP family member 5)
- ANGPTL4 (angiopoietin like 4)
- RPS2 (ribosomal protein S2)
- C2CD2 (C2 calcium dependent domain containing 2)
- CDC25A (cell division cycle 25A)
- NCR2 (natural cytotoxicity triggering receptor 2)
- POLR1E (RNA polymerase I subunit E)
- CLCN7 (Cl-/H+ antiporter 7)
- RHOB (ras homolog family member B)
- BCR (BCR activator of RhoGEF and GTPase)
- FABP4 (fatty acid binding protein 4)
- IFI35 (interferon induced protein 35)
- SLC25A24 (solute carrier family 25 member 24)
- LAIR2 (leukocyte associated immunoglobulin like receptor 2)
- RRP12 (ribosomal RNA processing 12 homolog)
- NCALD (neurocalcin delta)
- ACAN (aggrecan)
- LPIN1 (lipin 1)
- TBX5 (T-box transcription factor 5)
- CD300C (CD300c molecule)
- NBEAL2 (neurobeachin like 2)
- NOL8 (nucleolar protein 8)
- UMPS (uridine monophosphate synthetase)
- CD6 (CD6 molecule)
- RBKS (ribokinase)
- KXD1 (KxDL motif containing 1)
- DNAJC24 (DnaJ heat shock protein family (Hsp40) member C24)
- ICAM1 (intercellular adhesion molecule 1)
- BICRA (BRD4 interacting chromatin remodeling complex associated protein)
- PADI2 (peptidyl arginine deiminase 2)
- TLE1 (TLE family member 1, transcriptional corepressor)
- ATG13 (autophagy related 13)
- SNTB1 (syntrophin beta 1)
- GM2A (ganglioside GM2 activator)
- PARG (poly(ADP-ribose) glycohydrolase)
- IRS2 (insulin receptor substrate 2)
- CPE (carboxypeptidase E)
- PRELID3B (PRELI domain containing 3B)
- POGZ (pogo transposable element derived with ZNF domain)
- C2CD2L (C2CD2 like)
- IFFO1 (intermediate filament family orphan 1)
- PCBP2 (poly(rC) binding protein 2)
- PRKCD (protein kinase C delta)
- TRIM58 (tripartite motif containing 58)
- ARHGEF5 (Rho guanine nucleotide exchange factor 5)
- IL1B (interleukin 1 beta)
- MVB12B (multivesicular body subunit 12B)
- CLCF1 (cardiotrophin like cytokine factor 1)
- PHF20 (PHD finger protein 20)
- USF2 (upstream transcription factor 2, c-fos interacting)
- QDPR (quinoid dihydropteridine reductase)
- CYP17A1 (cytochrome P450 family 17 subfamily A member 1)
- HPSE (heparanase)
- APOC1 (apolipoprotein C1)
- HUS1 (HUS1 checkpoint clamp component)
- CHST11 (carbohydrate sulfotransferase 11)
- GNA11 (G protein subunit alpha 11)
- KIR2DS1 (killer cell immunoglobulin like receptor, two Ig domains and short cytoplasmic tail 1)
- HLA-DRA (major histocompatibility complex, class II, DR alpha)
- DPEP1 (dipeptidase 1)
- DOK3 (docking protein 3)
- FA2H (fatty acid 2-hydroxylase)
- RGS4 (regulator of G protein signaling 4)
- GPR107 (G protein-coupled receptor 107)
- CD302 (CD302 molecule)
- HBD (hemoglobin subunit delta)
- CSF2 (colony stimulating factor 2)
- ARVCF (ARVCF delta catenin family member)
- E2F5 (E2F transcription factor 5)

Decreased expression (100):
- ZNF430 (zinc finger protein 430)
- ID3 (inhibitor of DNA binding 3)
- SLC50A1 (solute carrier family 50 member 1)
- STAT5A (signal transducer and activator of transcription 5A)
- BMPR1B (bone morphogenetic protein receptor type 1B)
- LENEP (lens epithelial protein)
- ZKSCAN4 (zinc finger with KRAB and SCAN domains 4)
- PTK7 (protein tyrosine kinase 7 (inactive))
- EDC3 (enhancer of mRNA decapping 3)
- KRT85 (keratin 85)
- MYOC (myocilin)
- MYOZ3 (myozenin 3)
- CASP6 (caspase 6)
- CHRM3 (cholinergic receptor muscarinic 3)
- LRRC37A2 (leucine rich repeat containing 37 member A2)
- TNNI3 (troponin I3, cardiac type)
- MELTF (melanotransferrin)
- ARAP3 (ArfGAP with RhoGAP domain, ankyrin repeat and PH domain 3)
- EPN1 (epsin 1)
- KIFAP3 (kinesin associated protein 3)
- SATB1 (SATB homeobox 1)
- BATF3 (basic leucine zipper ATF-like transcription factor 3)
- CDK7 (cyclin dependent kinase 7)
- PISD (phosphatidylserine decarboxylase)
- ASIP (agouti signaling protein)
- WDR91 (WD repeat domain 91)
- AGO4 (argonaute RISC component 4)
- JOSD1 (Josephin domain containing 1)
- ZNF804A (zinc finger protein 804A)
- ERN2 (endoplasmic reticulum to nucleus signaling 2)
- MPV17 (mitochondrial inner membrane protein MPV17)
- MAPKBP1 (mitogen-activated protein kinase binding protein 1)
- GALR3 (galanin receptor 3)
- GALT (galactose-1-phosphate uridylyltransferase)
- AHDC1 (AT-hook DNA binding motif containing 1)
- HTR1B (5-hydroxytryptamine receptor 1B)
- VEZT (vezatin, adherens junctions transmembrane protein)
- CRELD1 (CRELD disulfide isomerase 1)
- SLC6A3 (solute carrier family 6 member 3)
- TRAF6 (TNF receptor associated factor 6)
- KLHL28 (kelch like family member 28)
- SH3GLB2 (SH3 domain containing GRB2 like, endophilin B2)
- PTX3 (pentraxin 3)
- SFTPA2 (surfactant protein A2)
- BBOF1 (basal body orientation factor 1)
- TET3 (tet methylcytosine dioxygenase 3)
- SLC27A5 (solute carrier family 27 member 5)
- TNRC6B (trinucleotide repeat containing adaptor 6B)
- PFAS (phosphoribosylformylglycinamidine synthase)
- PKD2L1 (polycystin 2 like 1, transient receptor potential cation channel)
- ZBED1 (zinc finger BED-type containing 1)
- FZD8 (frizzled class receptor 8)
- PSME3IP1 (proteasome activator subunit 3 interacting protein 1)
- PGAP6 (post-GPI attachment to proteins 6)
- IFIT1 (interferon induced protein with tetratricopeptide repeats 1)
- FAM114A2 (family with sequence similarity 114 member A2)
- GAMT (guanidinoacetate N-methyltransferase)
- PLEKHO2 (pleckstrin homology domain containing O2)
- CFAP70 (cilia and flagella associated protein 70)
- VEGFD (vascular endothelial growth factor D)
- SLC29A3 (solute carrier family 29 member 3)
- PRR16 (proline rich 16)
- VEGFC (vascular endothelial growth factor C)
- CCN2 (cellular communication network factor 2)
- LGR5 (leucine rich repeat containing G protein-coupled receptor 5)
- PPARG (peroxisome proliferator activated receptor gamma)
- ATXN2 (ataxin 2)
- CLIP4 (CAP-Gly domain containing linker protein family member 4)
- KCNK12 (potassium two pore domain channel subfamily K member 12)
- HDAC5 (histone deacetylase 5)
- GCKR (glucokinase regulator)
- SIRT2 (sirtuin 2)
- COQ4 (coenzyme Q4)
- NALF1 (NALCN channel auxiliary factor 1)
- CD83 (CD83 molecule)
- APOL6 (apolipoprotein L6)
- FKBP8 (FKBP prolyl isomerase 8)
- PACS1 (phosphofurin acidic cluster sorting protein 1)
- CLBA1 (clathrin binding box of aftiphilin containing 1)
- HSPB7 (heat shock protein family B (small) member 7)
- TMEM204 (transmembrane protein 204)
- PLK2 (polo like kinase 2)
- NHERF2 (NHERF family PDZ scaffold protein 2)
- SMA4
- CTRB2 (chymotrypsinogen B2)
- EGFL7 (EGF like domain multiple 7)
- CYP2C19 (cytochrome P450 family 2 subfamily C member 19)
- H2BC10 (H2B clustered histone 10)
- RNASEL (ribonuclease L)
- ALKBH4 (alkB homolog 4, lysine demethylase)
- CA5BP1 (carbonic anhydrase 5B pseudogene 1)
- GATA1 (GATA binding protein 1)
- SLC9A1 (solute carrier family 9 member A1)
- PLPP3 (phospholipid phosphatase 3)
- CHRNB2 (cholinergic receptor nicotinic beta 2 subunit)
- MYL3 (myosin light chain 3)
- OR1G1 (olfactory receptor family 1 subfamily G member 1)
- C2CD5 (C2 calcium dependent domain containing 5)
- PLA2G10 (phospholipase A2 group X)
- WDR19 (WD repeat domain 19)
